Age Nicotine-Associated App Ps1 GSE86828 1
Mus musculus, Enrichr library RNAseq Automatic GEO Signatures Mouse

Study: GSE86828
Set type: genes differentially expressed between conditions of a GEO RNA-seq study

Up-regulated or higher (250):
Ccdc180, Enpp1, AC109138.1, Fgf1, Cxcl12, Gm973, Ccnyl1, Abcb10, Ak7, Trmt10a, Eaf1, Erbb3, Fndc8, Shtn1, Bend7, Ccdc117, Ly6g6f, Kpna2, Gm17022, Meis1, Casq2, Klhl35, Optc, Cnmd, Cngb1,
Ccdc146, Egr2, Mthfd1l, Spag17, Slc38a3, Stoml3, Insc, Fgfrl1, Gprasp3, Dapp1, Gbp11, Rgs20, Slco1a4, Nkd1, Lrrc71, Pcdh12, Wnt7a, Mmp15, Tnfrsf19, Insig1, Alox12, Odad2, Afap1l1, Grtp1, Kdr,
4930507D05Rik, Lama4, Mcam, Smad5, Ndp, Mmp28, Cd248, Rnf122, Magel2, Pacs2, Rbpj, Mroh3, Inppl1, FUT10, Gab1, Kcnk5, Niban2, Nuf2, Gm18537, Klf2, Rasa4, Prkn, Nes, Tlr3, Fcgr1,
Cdh10, Rbpjl, Ahcyl, Fam216b, Nr4a3, Pld2, Gpr37, Cxcl5, Zfp975, Ttyh2, Atp8b1, Gsx2, Nxpe4, Dusp1, Ttc16, C130074G19Rik, Slc25a35, Mctp2, Vangl1, Znf41-ps, Chn2, Tmprss5, Unc5b, Fam89a, Dhcr7,
Cav1, Zfp36l1, Ccdc121, Atg16l2, Arc, Mboat1, Spry2, Fmnl3, Tmem63a, Lmcd1, Slc22a8, Sspo, Gpr153, Zic2, Ldlrad3, Olfml1, Trim36, Prr18, Abtb2, Slc16a1, Lmo2, Rho, Rgs13, Kcnj10, Espnl,
Thsd1, Slc45a3, Bcl6b, Tnc, Bcas1, Slc20a1, Tek, Letm2, Arr3, Prr5l, Ano1, Rnf144a, Akr1c14, Sox13, Slc19a3, Fam181a, Cyp51, Fzd9, Mpc1-ps, Prkcd, Col9a1, Egr4, Phldb1, Ppp1r3d, Stac3,
Phf13, Cables2, Fos, Galnt6, Bfsp2, Rps6ka1, Dnah7c, Opalin, Junb, Lin28b, Tmod1, Ugt8a, Serpinb1a, Sh3tc2, Exoc3l4, Ypel2, Adamtsl4, Tmem278, Carns1, Ccn1, Prkg2, Hmgn2, Aif1l, Erlin1, Stard8,
Sox21, Zfp438, Sox2, Cdk2, Zic5, Lrrc43, St8sia2, Kank4, Atp8b3, Slc1a4, Btg2, Edrf1, Igfbpl1, Enpp6, Asah1, Tiparp, Dusp6, Prrx1, Kctd7, Afap1l2, Adam4, Rcvrn, Crocc2, Colec12, Ano2,
Traf1, Aspa, Arap1, Ccdc190, Dennd2d, Insyn2b, Tspan15, Armc3, D830039M14Rik, Gstt3, Bche, Nr4a1, Klk6, Palmd, Drc11, Spmap2l, Slc13a5, Zfp354a, Fzd10, Capza1-ps1, Duxbl1, Efhc2, Egflam, Npas4, Csnk2a1-ps3,
Plxnb3, Slain1, Chst3, 2810459M11Rik, Kcnk13, Ushbp1, Clec9a, Dact1, Tsnaxip1, Tmem47, Gm3375, Wls, Slc2a10, Sytl2, Egr1, Zfp521, Lpar1, Mrpl48-ps, Npy1r, Mex3a, Slpi, Gm4924, Col6a3, Frmd8, Zic1

Down-regulated or lower (250):
1700067K01Rik, 4833420G17Rik, A830031A19Rik, Aass, Abcc4, Acacb, Acot11, Ada, Adipor2, Agt, Ahcy, AI429214, Alox12b, Alyref2, Angpt2, Ap4b1, Arhgap22, Arhgef3, Asb2, Asic2, Atp2c2, B4galt1, Ca5a, Cables1, Capn11,
Capza1, Castor1, Ccdc169, Ccdc88b, Cd101, Cd14, Cd300lf, Cd59a, Cdh22, Cdh24, Cebpd, Chac1, Cirbp, Ckap4, Clec4a3, Col4a3, Cracr2b, Crispld2, Ctla2a, Cuedc1, D17H6S53E, Dennd2b, Dhx34, Dio2, Dmp1,
Dpysl5, Draxin, Eif4ebp1, Elmo3, Emp1, Endod1, Endou, Ezr, Fam110d, Fam43a, Fas, Fbf1, Fbxl22, Fbxo31, Fcsk, Fhip1a, Fkbp5, Flcn, Flt4, Frmpd1, Fscn2, Fzd2, Gaa, Gabrr2, Galnt15,
Galnt9, Gjb6, Gm10297, Gm13597, Gm14452, Gm15459, Gm19345, Gm19963, GM20499, Gm2427, Gm28042, Gm45208, Gm4779, Gm9785, Gpat2, Gpatch3, Gpr151, Gpt2, Gvin1, H2ac18, Hacd2, Hdac1, Hif3a, Hp, Hpx,
Hsbp1l1, I830077J02Rik, Ier3, Ifit1bl1, Iigp1, Il17ra, Il4ra, Inpp5j, Irak3, Irf7, Islr2, Itga10, Itgad, Itpk1, Jaml, Kcna5, Kcng2, Kcnh3, Kcnn2, Kdm4b, Kif28, Klf15, Klhdc7a, Klhl36, Lcn2,
LHFP, Lipe, Lpin3, Lrfn2, Lrg1, Lurap1l, Lyrm7, Maff, Mamstr, Map3k6, Mertk, Mfsd2a, Mical2, Mrpl48, Mrtfa, mt-Nd6, Mt1, Mt2, Mxd4, Myo7a, Neurog2, Nle1, Myc, Notch4, Nr1i3,
Nsl1, Nxph3, Ogdhl, Olfml2b, Olfml3, Oplah, Paqr5, Pcdha1, Pcolce2, Pde4c, Pglyrp1, Pgm1, Pgpep1l, Phtf1, Pim1, Pip5k1b, Piwil2, Pkdrej, Pkp2, Pla1a, Pla2g3, Plcd1, Plin4, Plin5, Pnpla2,
Pnpla7, Ppp4r4, Proca1, Prr5, Prrt3, Pskh1, Ptcd1, Ptpdc1, Pwwp2b, Pwwp4a, Ralb, Rapgef3, Rasip1, Recql4, Retsat, Rhoj, Ribc1, Rin2, Rnaset2a, Zfp36, RP23-313J14.7, RP24-560O24.2, Rpgrip1, Rsph3a, Rtkn2,
Rtp1, Sdc4, Sdr42e1, Serpina3g, Sgk3, Slc10a7, Slc16a9, Slc1a5, Slc2a1, Slc43a1, Slc43a3, Slc67a1, Slc7a5, Smim3, Socs3, Xdh, Spns2, Spsb1, St6galnac2, Stab2, Stra6, Sult1a1, Syt13, Tars1, Tcf23,
Tekt4, Tent5b, Tgm2, Tinagl1, Tma16, Tmem150c, Tmem181a, Tmem52, Tmem82, Tnfaip2, Tnfrsf4, Tns2, Tox2, Trib3, Trim12a, Trim30d, Tsc22d3, Tspan4, Ttc38, Tut1, Ubox5, Vwce, Wbp11, Wbp1l, Zfp628
